Gene set: LPAR3
Species: Homo sapiens
Database: Harmonizome dataset CM4AI KOLF21J CRISPRi Gene Perturbation Atlas
Description: lysophosphatidic acid receptor 3. This gene encodes a member of the G protein-coupled receptor family, as well as the EDG family of proteins. This protein functions as a cellular receptor for lysophosphatidic acid and mediates lysophosphatidic acid-evoked calcium mobilization. This receptor couples predominantly to G(q/11) alpha proteins. [provided by RefSeq, Jul 2008] (NCBI Entrez Gene Database, 23566)
Set type: gene perturbation
Association: gene-gene perturbation associations by differential expression of gene A following perturbation of gene B
Measurement: gene expression by RNA-seq

Increased expression (263):
C5orf58, TNFRSF13B, SLC6A4, OR5B12, ADGRE3, LRRTM2, MUC1, ZFP57, DCAF4L1, HES7, HES3, GLYAT, RUNDC3A, NAPSA, LY86, ZFP28, LIPJ, PVRIG, RAET1G, HBA2, SCARA5, KLHL32, COL19A1, MAMSTR, SIX3,
HLF, UPK3B, PKD1L1, SLC25A45, FFAR4, SPINK13, GNRHR, HBM, MRO, ATOH1, AVP, RASSF6, MYO1G, CYP27B1, PODNL1, LOC105378220, LVRN, SYCE3, F2, PDE7B, ARHGAP36, FETUB, GDNF, SFXN3, GFI1,
BRINP2, BRINP3, CXCL2, TRPV4, CA4, FAM229A, NMUR1, APC2, ZC3H11C, SLC7A13, BGN, MCHR2, FOXN4, LMNTD2, LMNTD1, TMPRSS6, MYEOV, TMEM196, GRAP, LY6H, REP15, ARSL, DERPC, CSP2, DUSP13B,
H3C14, LY6L, IHO1, TENT5D, VXN, TEKTIP1, CALHM5, CFAP119, MATCAP2, RAB6D, C1QA, ZNF705G, HTR3E, GOLGA7B, SLC22A25, CBLN2, CD79A, MEOX2, LIX1, CKM, OR8D4, DAO, AMBP, TNFRSF19, MAGEB1,
TFEB, C1QL2, SLC22A8, BEST3, LGSN, GDF9, GPR82, ZAR1L, ABHD15, VCX3A, RBM46, S100G, CCDC121, C6orf118, LGALS7B, FAM9B, SLITRK3, SCNN1B, ZNF365, ABCG8, F10, OXGR1, TPPP2, PLXNC1, ADGRA2,
LYG2, DCAF12L2, OR9Q1, PLA2G4D, DDX4, B4GALNT2, SP100, PLGLB1, DMRT1, PTGDR, RUFY4, CALML6, GDPD3, ZDHHC11B, RASL11A, C11orf91, THBD, EMP1, PCDH12, SEC14L3, C2CD4D, PCDHGA2, CRHR1, MUC16, LYL1,
MAMLD1, SLC6A12, ANKS4B, PKHD1L1, GCOM1, FAM163A, CHRNA1, CWH43, JSRP1, ERICH6B, TDRD10, F2RL3, IL18, CFP, PITX3, DCST1, CLEC2A, GLB1L, NLRP5, GALNT9, LPO, C22orf31, CLEC18A, THTPA, R3HDML,
GPRC5D, GOLGA8N, FCER1G, DDX53, SGCG, STRC, FGF4, IL23A, SLC17A3, BTBD18, TEX29, MMP10, ADAM20, PIK3R6, CACNA2D4, TRPM8, LAMP3, TMEM86B, APOL6, PSG3, CTSO, SCNN1D, SLC51B, FITM1, ADAM21,
DNAJB7, ADAM11, KCNA5, CYP3A43, OR2H2, ANKRD2, RTN4RL1, WARS1, CFAP144, DENND6B, COL4A3, SLC2A4, SAP30, RAPGEF5, C4orf36, CHCT1, TPP1, WDR13, TSR1, TRAFD1, KCNJ10, CYP11A1, GDI1, MINDY2, PREP,
B4GALNT3, SREBF2, PKP4, BBS7, ACE, TNFRSF25, ARHGEF25, H1-0, PARL, ZKSCAN4, KANSL2, ZNF660, GTF2H2C, TAFA5, RBPMS, AIMP1, FKBP2, DNAH17, UEVLD, FEM1A, VAMP2, VPS13D, FBXL7, NFE2L1, ATG4B,
URB2, MTIF2, TMEM42, USP43, RAD54L, FGF1, NTS, NIPA1, RPS6KA6, ACBD6, NTM, TMEM39A, SLC38A7

Decreased expression (121):
SPDYE21 SNPH S100A2 C1R NCCRP1 CA7 DNAH6 SYTL5 MAPK8IP1 TMEM86A RHBG TMIGD3 PRSS50 F7 GSG1 SLC23A1 METTL27 NFIC BBS12 ACP5 IRF4 STAR CES2 LOC124904542 PAICS
ISM1 CCNB1 MID2 MPZL2 CCDC184 HSD17B8 GLB1L2 DCLK3 PCP4 FBXO15 KLK5 MAP1LC3B2 MDGA1 UPK2 KLK7 PATL2 DIAPH1 NPDC1 NKAIN2 INPP5E RPL27A PPM1F RPF2 TAS2R4 PRR14
N4BP2L1 EFHD1 ZNF658 ACTR2 FAM162A UBE2S SATL1 GDAP2 CLDND1 RAB3IP LCA5 RPL13 KCTD17 DPPA2 ZNF101 CD59 H2BC7 DEPDC5 PSMB10 GBA1 ACSL1 MSTO1 KLF12 DHRS1 TRIM21
PTPRG ZNF354A MGAT1 CD164 APOE B4GALNT4 C11orf65 MRPL14 ST3GAL5 SIL1 RTF2 BNIP3 RPL36A KIF20A DLL1 SOX10 SMIM24 BEND6 LRTM1 BCL3 C10orf95 PTPRU AK9 FAM89B HDAC4
HCN1 PTPN12 TMEM45A PRIM1 ZIC2 ZNF335 KDM3A AGPAT2 SUFU GRPR PPP2R3B SHROOM2 MRPL39 RABGAP1 IMP4 FKBP1A PLD2 CHIC1 AKT1S1 THAP9 CCDC28A
